# CPC008 VCAP 6H-vu0413238-1-10.0

Organism: Homo sapiens
Source: Enrichr library LINCS L1000 Chem Pert
Set type: genes differentially expressed after treatment with a drug or compound
Resource: https://clue.io/

Up-regulated or higher (28):
- ACAA2 (acetyl-CoA acyltransferase 2)
- AKR1C1 (aldo-keto reductase family 1 member C1)
- AMT (aminomethyltransferase)
- APBB2 (amyloid beta precursor protein binding family B member 2)
- APOC4 (apolipoprotein C4)
- APOOL (apolipoprotein O like)
- ARHGAP28 (Rho GTPase activating protein 28)
- ASGR2 (asialoglycoprotein receptor 2)
- BATF (basic leucine zipper ATF-like transcription factor)
- CA12 (carbonic anhydrase 12)
- CACYBP (calcyclin binding protein)
- CASKIN2 (CASK interacting protein 2)
- CBFA2T2 (CBFA2/RUNX1 partner transcriptional co-repressor 2)
- CDK2 (cyclin dependent kinase 2)
- CLPX (caseinolytic mitochondrial matrix peptidase chaperone subunit X)
- CLTA (clathrin light chain A)
- CMPK1 (cytidine/uridine monophosphate kinase 1)
- COPZ1 (coat protein complex I subunit zeta 1)
- CPNE3 (copine 3)
- DNAJC9 (DnaJ heat shock protein family (Hsp40) member C9)
- DSG2 (desmoglein 2)
- DYRK2 (dual specificity tyrosine phosphorylation regulated kinase 2)
- ETS2 (ETS proto-oncogene 2, transcription factor)
- FUT9 (fucosyltransferase 9)
- GMNN (geminin DNA replication inhibitor)
- NAXD (NAD(P)HX dehydratase)
- NIPSNAP1 (nipsnap homolog 1)
- NOTCH1 (notch receptor 1)

Down-regulated or lower (10):
- ALDH3A2 (aldehyde dehydrogenase 3 family member A2)
- IGFBP1 (insulin like growth factor binding protein 1)
- HAVCR1 (hepatitis A virus cellular receptor 1)
- HOXB8 (homeobox B8)
- DTNA (dystrobrevin alpha)
- PDIA6 (protein disulfide isomerase family A member 6)
- CACNA1I (calcium voltage-gated channel subunit alpha1 I)
- KIF3B (kinesin family member 3B)
- ATP5MJ (ATP synthase membrane subunit j)
- IGFBP2 (insulin like growth factor binding protein 2)
